Set: CPC006 MCF7 24H-quinacrine dihydrochloride dihydrate-10.0
Species: Homo sapiens
Database: Enrichr library LINCS L1000 Chem Pert
Set type: genes differentially expressed after treatment with a drug or compound
Resource: https://clue.io/

Up-regulated or higher (87):
- ARHGAP19 (Rho GTPase activating protein 19)
- TM9SF2 (transmembrane 9 superfamily member 2)
- IL21R (interleukin 21 receptor)
- EFCAB11 (EF-hand calcium binding domain 11)
- KBTBD2 (kelch repeat and BTB domain containing 2)
- ENDOU (endonuclease, poly(U) specific)
- ESR1 (estrogen receptor 1)
- CRISP1 (cysteine rich secretory protein 1)
- GOLGA1 (golgin A1)
- GOLGA2 (golgin A2)
- ARHGEF10 (Rho guanine nucleotide exchange factor 10)
- CAPG (capping actin protein, gelsolin like)
- LSM14A (LSM14A mRNA processing body assembly factor)
- CD40 (CD40 molecule)
- ITSN2 (intersectin 2)
- ACSBG1 (acyl-CoA synthetase bubblegum family member 1)
- PNP (purine nucleoside phosphorylase)
- ZZEF1 (zinc finger ZZ-type and EF-hand domain containing 1)
- CLN8 (CLN8 transmembrane ER and ERGIC protein)
- DNAI2 (dynein axonemal intermediate chain 2)
- EIF2B3 (eukaryotic translation initiation factor 2B subunit gamma)
- APOC1 (apolipoprotein C1)
- RAD50 (RAD50 double strand break repair protein)
- NVL (nuclear VCP like)
- DCAF11 (DDB1 and CUL4 associated factor 11)
- HIGD1B (HIG1 hypoxia inducible domain family member 1B)
- SYK (spleen associated tyrosine kinase)
- BHLHE40 (basic helix-loop-helix family member e40)
- BTN3A2 (butyrophilin subfamily 3 member A2)
- NOTCH1 (notch receptor 1)
- CHD4 (chromodomain helicase DNA binding protein 4)
- CTSE (cathepsin E)
- HIGD2A (HIG1 hypoxia inducible domain family member 2A)
- KIAA0509
- NUP214 (nucleoporin 214)
- ARMC1 (armadillo repeat containing 1)
- DKK3 (dickkopf Wnt signaling pathway inhibitor 3)
- CCR9 (C-C motif chemokine receptor 9)
- CCHCR1 (coiled-coil alpha-helical rod protein 1)
- FAH (fumarylacetoacetate hydrolase)
- ATXN2L (ataxin 2 like)
- EPAS1 (endothelial PAS domain protein 1)
- IFT122 (intraflagellar transport 122)
- XRCC4 (X-ray repair cross complementing 4)
- DUSP6 (dual specificity phosphatase 6)
- PTMA (prothymosin alpha)
- CST8 (cystatin 8)
- KDR (kinase insert domain receptor)
- SH3BP5 (SH3 domain binding protein 5)
- ADA (adenosine deaminase)
- PROS1 (protein S)
- CDC20 (cell division cycle 20)
- ZRSR2 (zinc finger CCCH-type, RNA binding motif and serine/arginine rich 2)
- CASP10 (caspase 10)
- IQGAP1 (IQ motif containing GTPase activating protein 1)
- APOE (apolipoprotein E)
- TAF1A (TATA-box binding protein associated factor, RNA polymerase I subunit A)
- TDRD3 (tudor domain containing 3)
- BAP1 (BRCA1 associated deubiquitinase 1)
- CD2AP (CD2 associated protein)
- ARID5B (AT-rich interaction domain 5B)
- HCG4B (HLA complex group 4B)
- IGKC (immunoglobulin kappa constant)
- NPAT (nuclear protein, coactivator of histone transcription)
- L1CAM (L1 cell adhesion molecule)
- CEP76 (centrosomal protein 76)
- ADAP2 (ArfGAP with dual PH domains 2)
- GPR22 (G protein-coupled receptor 22)
- KRT10 (keratin 10)
- EIF1AX (eukaryotic translation initiation factor 1A X-linked)
- CASP6 (caspase 6)
- CACNG5 (calcium voltage-gated channel auxiliary subunit gamma 5)
- FGF5 (fibroblast growth factor 5)
- ETV2 (ETS variant transcription factor 2)
- PSRC1 (proline and serine rich coiled-coil 1)
- ABI2 (abl interactor 2)
- LAP3 (leucine aminopeptidase 3)
- CARMIL1 (capping protein regulator and myosin 1 linker 1)
- ASMTL (acetylserotonin O-methyltransferase like)
- CYP2A7 (cytochrome P450 family 2 subfamily A member 7)
- CIB2 (calcium and integrin binding family member 2)
- APOBR (apolipoprotein B receptor)
- CREB3L1 (cAMP responsive element binding protein 3 like 1)
- NR4A2 (nuclear receptor subfamily 4 group A member 2)
- CCND2 (cyclin D2)
- AMACR (alpha-methylacyl-CoA racemase)
- DYRK1B (dual specificity tyrosine phosphorylation regulated kinase 1B)

Down-regulated or lower (184):
ABCD1, ABCG1, ABHD2, ACOT13, ACTB, ACTR5, ADAM22, ADAM5, ADCY1, ADGRE3, AKAP17A, ALDH6A1, ALOX12, AMBRA1, AMD1, AMH, ANKLE2, ANKRD12, ANKRD13C-DT, ANKRD2, ANKRD27, ANKRD36BP2, ANXA3, ANXA5, APAF1,
APPBP2, ARAP3, ARHGAP26, ARHGDIB, ARHGEF10, ARHGEF40, ARIH2, ARL1, ARMC8, ARSB, ASAP3, ASB1, ASNS, ASS1, ASTN1, ATM, ATN1, ATP2A3, ATP5MJ, ATP6V0A1, ATP6V1A, ATP8B4, B4GALT4, BAD, BCAR3,
BCKDHB, BCL6, BDH1, BTD, BTN3A1, C22orf31, C2CD2, CALR, CAPZB, CD47, CD6, CD84, CD86, CDC14A, CDC16, CDH18, CDKL5, CENPA, CES3, CETN3, CHD9, CHKA, CHRNA4, CIC, CILP,
CLDN9, CLEC5A, CLTCL1, CMA1, CNIH1, CNOT4, COA1, COL4A6, COL5A1, COX6A1, CRYBB1, CYP2D6, CYP2W1, DAXX, DBN1, DCAKD, DDOST, DEGS1, DFFB, DLX4, DOK4, DUSP3, EIF4G1, ELF5, ELMO1,
ENOPH1, ERP44, ESRRA, FER1L4, FERMT2, FGF18, FGFR2, FLAD1, FOLH1, FOS, FRAT1, FRAT2, FUBP1, GABRA5, GABRG2, GABRQ, GART, GAS7, GFI1B, GIP, GK, GM2A, GMIP, GMPR2, GNAS,
GNB3, GNPAT, GNPDA1, GPATCH3, GPLD1, GPM6A, GPX7, GRID2, GRK3, GSTA1, GTF2A1, GTPBP4, GUCA2B, GUCY1A2, H2AC8, H2AZ2, H2BC5, H2BC8, H3-3B, HAMP, HGF, HMGCS1, HNRNPC, HROB, IKBKE,
IL1B, ITSN1, KIFBP, KLHL35, LRRC41, LSR, MYL9, NELFB, NENF, OXCT1, PIN1, PPP1R13B, PRKACA, PRUNE1, PSME2, PTPRC, RPL39L, RPN1, RPS6, SACK1E, SATB1, SMYD3, SNCA, ST3GAL5, STAT5B,
TFDP1, THAP11, TIMM17B, TOR1A, TVP23B, UBE3C, USP7, WASF3, ZC2HC1C
